SMC3 KD human GSE38252 sample 2222
Homo sapiens, Enrichr library Gene Perturbations from GEO

Study: GSE38252
Set type: genes differentially expressed after knockdown, knockout, mutation or overexpression of the named gene
Resource: http://www.ncbi.nlm.nih.gov/geo/

Up-regulated or higher (298):
ABCA3 ACAA2 ACAD11 ACAT1 ACOT9 ADIRF ADM AHSA2P AKTIP ALCAM AMTN ANAPC16 ANKIB1 ANXA3 ANXA4 AP1G2 APH1A ARHGAP18 ARHGAP21 ARHGEF35 ARPC5 ARRDC4 ASNS ATOSB B4GALT1
BAMBI BCAS1 BCLAF3 BEGAIN BEX2 BIK BMI1 BST2 BTG1 C18orf32 C19orf33 CADM1 CBS CCDC90B CCN2 CCNG1 CCNO CDC42EP5 CDH1 CDH3 CEBPG CKAP4 CLIC3 CMBL CMTM8
COBLL1 CPE CPNE4 CRISPLD2 CRYZ CSRP1 CSRP2 CST3 CTSO CXADR CYP1B1 CYSTM1 DCBLD2 DDIT4 DDX60 DENND10 DNAJC10 DOCK11 DUS4L DUSP23 DYNLT3 EIF2AK2 EIF2AK3 ENPP5 EPAS1
ESCO1 FAM174A FAT1 FBXO8 GALNT7 GFPT1 GGPS1 GLMP GNAI3 GNPNAT1 GOLGA5 GOLPH3L GPR160 GRAMD4 GSTK1 HACD1 HDGFL3 HEBP2 HELZ2 HES4 HMGN4 HOXA6 IBTK ID1 ID2
ID3 ID4 IDH1 IFI27 IFI35 IFI6 IFIH1 IFIT1 IFIT2 IFITM2 IFITM3 IFT20 IGF2BP2 IL10RB IL13RA1 IRF7 IRF9 ISG15 ISG20 ITPRIP JDP2 JUN KIAA0513 KLF2 KLF4
KLF6 KLHDC2 KLHL24 KRCC1 KRT81 LAMB2 LAMC1 LGALS1 LITAF LOC100130452 LPP LRP10 LRP11 MAP1LC3B MAP3K14 MATN3 MFSD6 MGST3 MT1A MT1F MT1G MT1X MT2A MTHFD2 MTMR11
MX1 MYL12A MYLIP MYO5A NAGK NCSTN NOP53 NPC2 NPNT NQO1 NRBP2 OAS3 OPTN OSBPL10 OVOL2 P4HA1 PAM PAPSS1 PARP10 PARP14 PARP9 PCMTD1 PDGFC PDP1 PHGDH
PJA2 PLA2G10 PLEKHA5 PLEKHF2 PNPLA8 PPCS PPIC PPM1H PPP1R2 PREX1 PROM2 PRRT3 PSAP PTBP3 PTGER4 PTPN12 PYGL RAB17 RAB26 RAB32 RAB33B RAB39B RAB3IL1 RABAC1 RAP2A
RAPGEF2 RBM47 RCAN1 RDH10 REXO2 RFTN1 RIPK2 RN7SK RNA18S5 RNASEL RND3 RNF149 RNU1-1 RNU1-28P RNU1-3 RNU4-2 RNU6-1 RNU6-15P RNU6ATAC RNVU1-18 RNVU1-7 RRAS RTL8C S100A10 S100A11
S100P SAMD9 SASH1 SCARB2 SEC24D SELENOP SERPINB1 SERPINH1 SH3D19 SH3YL1 SHFL SHTN1 SIPA1L3 SLC25A46 SLC29A2 SLC39A1 SLC41A2 SLC9A2 SLC9D1 SNORD3A SNORD3D SNX3 SPATS2L SPG11 SPHAR
STAT1 STAT2 STX7 SUSD2 SYCP2 TAB2 TAF15 TANC1 TAP1 TATDN1 TDRD7 TGOLN2 THBS3 TMC4 TMCO1 TMED5 TMED7 TMEM106B TMEM65 TNFRSF12A TOB2 TP53INP1 TPK1 TRAM2 TRPM7
TSEN15 TSPAN15 TSPAN31 TUBB2A TUBB3 TUFT1 TUSC3 TXNIP UBE2E2 UGDH USP38 VAMP5 VGLL4 VPS26C VPS9D1 WASHC3 WDFY1 WIPI1 YPEL5 ZNF277 ZNF75A ZNF83 ZSWIM6

Down-regulated or lower (302):
ABCE1, ACKR3, ADISSP, ANLN, ARF6, ARHGAP27P1, ARPP19, ASCL1, ASNSD1, ASPM, ATAD2, AUNIP, AURKA, BASP1, BCL2L12, BOP1, BRCA1, BRIP1, BRIX1, BUB1, C1QBP, CA12, CA2, CBX6, CCDC86,
CCNA2, CCNB1, CCNB2, CCNF, CCT2, CCT3, CCT7, CDC20, CDC25B, CDC45, CDCA5, CDCA8, CDK1, CDT1, CEBPZ, CENPE, CENPK, CENPN, CENPW, CHAF1B, CHEK1, CIT, CKAP2, CKS1B, CKS2,
CLDN3, CLDN4, CMSS1, COX20, CRABP2, CSE1L, CT83, CTXN1, CYB5R3, DARS2, DCAF7, DCK, DCPH1, DDIAS, DEGS1, DLGAP5, DNAJC9, DNALI1, DSCC1, E2F2, EBNA1BP2, EGR1, EIF2A, EIF4A1, EIF5A,
ELF3, ERH, ERMP1, ESR1, FANCG, FANCI, FBL, FDPS, FEN1, FJX1, FKBP4, GAL, GEMIN2, GFRA1, GLO1, GMNN, GPSM2, GSE1, H1-0, H1-10, H1-2, H19, H2AC18, H2AC19, H2AC20,
H2AC25, H2AC6, H2AX, H2BC12, H2BC21, H2BC4, H2BC6, H3-3B, H3-4, H3-5, H3C7, H4C11, H4C12, H4C3, H4C5, H4C9, HACD2, HADH, HDGF, HMGB2, HMMR, HNRNPA1P10, HNRNPA1P33, HNRNPAB, HNRNPCL2,
HNRNPH3, HSBP1, HSD17B12, HSPA1B, HSPB8, IER3, IGFBP4, IGFBP5, INHBB, IQCC, IRX4, ITGB3BP, KBTBD2, KIF14, KIF15, KIF20A, KIF20B, KIF22, KLF5, KPNA2, KRT8, LANCL1, LARS1, LEPROTL1, LIG1,
LOC390956, LOC649330, LRP3, LXN, LYPLA1, LYRM1, MAD2L1, MAK16, MAP6D1, MAPK6, MARCKS, MCM2, MCM3, MCM6, MCM7, MELK, MKRN2, MRPS34, MSH6, MTHFD1, MTPN, MVB12A, MYC, MZT1, NCAPG,
NDC80, NECAP1, NEK2, NELL2, NHP2, NME1, NME1-NME2, NOLC1, NOP56, NOP58, NRCAM, NRIP1, NSMF, NUDC, NUP107, NUSAP1, PA2G4, PABPC4, PARPBP, PBK, PCMTD2, PGAM1, PIMREG, PLK1, PLK4,
POLA2, POLR3E, PPIAL4A, PPP1R3C, PRC1, PRIM1, PRIM2, PRMT3, PSMA4, PSMC3, PSMD11, PTTG1, RAB22A, RACGAP1, RAD51AP1, RAD51C, RAN, RANBP1, RAPGEFL1, RASD1, RASL11B, RBM14, RBMX, RCC2, REEP5,
RHPN2, RNASEH2A, RNU5A-1, RNU5D-1, RPA2, RPL13A, RPS21, RRM1, RRN3, RRS1, RUMY4, S1PR3, SACK1D, SAR1A, SCNN1A, SLC16A14, SLC2A1, SLC35A5, SLC39A6, SLC44A1, SMC3, SNAR-A1, SNHG15, SNORA12, SNORA19,
SNORA79, SNORD36A, SNORD80, SNRPB, SOWAHC, SPC25, SPDL1, SPIN4, SPTSSA, SRSF2, SRSF7, SRSF8, STK26, SUZ12, TAF9B, TAGLN2, TDG, TFDP1, TFF1, TFRC, TGIF2, THBS1, TIMELESS, TK1, TNFRSF11B,
TOMM40, TOMM5, TOMM6, TOP2A, TOPBP1, TPD52L1, TRAP1, TRIP13, TRPS1, TSKU, TTF2, TTK, TUBA1A, TUBA1B, TUBA3E, TUBB, TYMS, UBE2C, UBE2T, UHRF1, VMA21, VPS26A, WDR26, YBX1, YWHAQ,
ZNF689, ZNG1E
